# Estrogen-Receptor Mdm2 Inhibition Cdk4 GSE140758 6

Organism: Homo sapiens
Source: Enrichr library RNAseq Automatic GEO Signatures Human
Set type: genes differentially expressed between conditions of a GEO RNA-seq study

Up-regulated or higher (250):
L1CAM, EPS8L2, YPEL5, IRF6, SESN1, NCOA1, MDM2, EFEMP1, SUMF1, DHCR24, KRT19, CYFIP2, MYH9, DUSP3, RPS27L, DRAM1, ARHGEF37, TOM1L2, UBP1, SYTL2, DAG1, ID3, FAM86HP, SLC12A2, PMEPA1,
LDLRAD4, ATP2A3, F8A1, CLDN4, CDK6, NPTXR, VAMP8, TMEM59, RNF213, BCAS1, PLPP2, NBEA, CEMIP, TRIM24, NEDD4L, RAB5B, HES2, TACC1, BMP4, TMSB4X, PLA2R1, DTNA, CYB5R1, ST8SIA4, SQSTM1,
MAP4K4, VMP1, KIAA0513, GPRC5A, GSN, PLK2, GSTM3, CHRD, SH3BP4, TMEM127, SLC5A6, APLP2, MTRNR2L8, BCAS3, ATP9A, CD24, LMCD1, TSPAN1, MUC3A, GTF2IP4, ANXA2, MBOAT7, MTRNR2L12, TM4SF1, SOWAHB,
YPEL3, MTRNR2L1, MARCKSL1, ZFP36L2, LRBA, AMIGO1, GOLGA8B, IER5, ABCC5, ZYX, PHLDA3, FUCA1, IL1R1, MMP16, SPATA18, TAX1BP3, ITGB6, EPPK1, GRM4, MISP, MYL12A, CALCOCO1, DSTN, HES1, CSRP1,
YPEL2, ACKR3, CCN1, HILPDA, ACTA2, MBD2, PCDHAC2, FBP1, RGL2, BZW1, HIPK2, TACSTD2, TNFRSF12A, TGFB2, MANBA, BACE1, GRN, ZMAT3, HSPA1B, RHOC, SPR, GPR87, SMYD2, FAT1, BCAM,
EPAS1, SIM2, PPL, CERS2, MYL12B, BIK, TMPRSS2, KYNU, ANXA3, GRHL3, PAK2, MXD4, PMP22, ACAA2, CBX6, NFAT5, C1orf115, RHBDF1, CDYL2, KLF6, PLXNB1, SLC35C1, PALLD, SALL4, CLEC3A,
ARHGAP8, S100A10, ALDH4A1, METRNL, TRAM2, GALNT10, ACTB, KRT80, ACHE, CLEC2D, BMP7, LIPH, SH3YL1, ZDHHC7, CLU, WASHC2A, ATP8B2, RCAN1, CACNG4, PCSK6, ZNF217, PROM2, CAPZB, PLEC, MCL1,
ORMDL3, MYO1B, ELF3, NRBP1, SPECC1, CDH3, MACC1, MTCL1, TMC4, BTG1, IL13RA1, SCN1B, SMAD3, FAM161B, CES4A, EIF5, BAX, HOXC13, CRIM1, PINK1, NHSL3, HSPA1A, APOBEC3A, WWOX, NPNT,
PACS1, S1PR3, BAK1, IGDCC3, KCNC3, JUNB, SH3BP5, ENO1, CDC50A, PDLIM1, LDOC1, REEP5, EFR3B, CAMK2N1, CSTB, CTSA, ADCY5, ARNT2, PAPSS2, MATN2, BCL2L1, TP53INP1, BTG2, LRP10, RHOB,
MTRNR2L6, MIMS2, CATSPERG, SH3BGRL, FUT8, AMDHD2, SLC9A1, APOD, CDKN2B, SPINT1, MMP24OS, FDXR, PLXNB2, UCP2, MGAT4A, AP000769.1, EFNA1, TIGAR, ATP6V0E1, PIK3IP1, TFAP2A, HOPX, GSTM4, CAPN13, CDKN1A

Down-regulated or lower (250):
HSP90B1 KIF14 THRB CHEK2 MED13L GREB1 HSPA13 CDC25B TFF1 CIT GARS1 SMC4 ARL6IP1 PPM1K PIMREG MND1 PBK GTPBP2 BRIP1 NDC80 NCAPD2 CLIC4 PHGDH HNRNPR YBX1
RPS2P5 STMN1 KIF2C CKAP2L STC2 CBX5 H2AZ1 CCT5 CCNA2 UBE2T PDIA4 VEGFA MCM3 MELK CEBPG EEF1B2 ZNF703 RCCD1 RACGAP1 DEPDC1B TYMS MCM2 SPAG5 MARS1 DEPDC1
TROAP WARS1 FN1 EEIG2 SPDL1 SHCBP1 PCLAF TUBA1C TAF15 STIL KNSTRN CBS TCEA1 PCK2 CDT1 GGH SLC7A5 AREG DARS2 PYCR1 LMNB1 DUT EIF1 FANCI RP11-673C5.1
IARS1 SHMT2 CENPF RUVBL1 RPS2 SLC1A4 PPM1E ABCE1 YARS1 LARS1 HYOU1 NEIL3 TPD52L1 RAB31 TSKU FANCD2 SARS1 RRM2 PRR11 NEMP1 DNAJC9 GINS2 CKS1B MYBL2 TTK
SKA2 GPSM2 DNMT1 ESRP1 ELOVL5 ECT2 TIMELESS PKIB CDCA5 LDHA ALDH1L2 PAICS CEBPB ASNS SLC1A5 KIF22 BCL2 SLC7A1 ANLN AMIGO2 RAN HNRNPC ANP32E HSPA9 TACC3
TMPO MYB RAD21 MTHFD1 ASF1B SLC4A10 ASS1 GNB4 TRIB3 CEP55 MKI67 GGCT INCENP KIF20A NUPR1 THSD4 RRM1 SLC6A9 NUP210 DNAJC10 TOP2A REEP4 RUMY4 HSPD1 HMGB2
PDZK1 TUBA1B RFC3 AARS1 NASP BIRC5 CDK1 XPOT PKMYT1 ANP32B MCM6 MYC SERPINA5 NSD2 FBL CDC6 TPX2 ELOVL2 EME1 EIF4EBP1 CKAP5 MTHFD1L SAPCD2 GPT2 SLC3A2
PSPH AURKA SMC3 CDCA8 MTHFD2 PRC1 SERPINA3 NUF2 MCM4 CENPE CAP2 CTSD SLC31A1 H2AC25 UBE2C KPNA2 CDV3 RAD54L KIF15 DDX21 CDC20 KIFC1 FEN1 H1-10 HMGB1
KIF20B KIF11 GFRA1 RSL24D1 TUBB GART ARHGAP11A TSEN15 KIF23 NEK2 ALDH3B2 CHEK1 TARS1 NRIP1 CARS1 NME2 SLC7A11 CENPN KNTC1 DSCAM CDC25C CA12 SYTL5 ATAD2 EPRS1
TTF2 MAD2L1 PLK1 TPBG NCAPH UCK2 NDE1 TENT5C CCNB1 H2AX HJURP PLOD2 SNRPA MCM7 NCAPG2 RECQL4 RPSA UBE2S MGP LONP1 NUSAP1 H1-0 PSRC1 ADM2 FOXM1

Study: GSE140758
